# Canagliflozin (hemihydrate)_NCI-H1792

Organism: Homo sapiens
Source: Harmonizome dataset Tahoe Therapeutics Tahoe 100M Perturbation Atlas
Set type: drug perturbation
Association: gene-drug perturbation associations by differential expression of gene following drug perturbation
Measurement: gene expression by RNA-seq

Canagliflozin (hemihydrate) perturbation in NCI-H1792 cell line (Tahoe Therapeutics)

Increased expression (100):
- AKAP12 (A-kinase anchoring protein 12)
- FTH1 (ferritin heavy chain 1)
- GPRC5A (G protein-coupled receptor class C group 5 member A)
- FAM13A (family with sequence similarity 13 member A)
- HSP90AB1 (heat shock protein 90 alpha family class B member 1)
- PDIA3 (protein disulfide isomerase family A member 3)
- NPC1 (NPC intracellular cholesterol transporter 1)
- PTPN12 (protein tyrosine phosphatase non-receptor type 12)
- PCBP2 (poly(rC) binding protein 2)
- ANGPTL4 (angiopoietin like 4)
- ATP13A3 (ATPase 13A3)
- NFAT5 (nuclear factor of activated T cells 5)
- ESYT2 (extended synaptotagmin 2)
- HIF1A (hypoxia inducible factor 1 subunit alpha)
- UBA6 (ubiquitin like modifier activating enzyme 6)
- KMT2C (lysine methyltransferase 2C)
- USP34 (ubiquitin specific peptidase 34)
- NAMPT (nicotinamide phosphoribosyltransferase)
- VEGFA (vascular endothelial growth factor A)
- ZFP36L1 (ZFP36 like 1 zinc finger CCCH-type)
- SETD5 (SET domain containing 5)
- RAI1 (retinoic acid induced 1)
- DDIT4 (DNA damage inducible transcript 4)
- RABGEF1 (RAB guanine nucleotide exchange factor 1)
- PRRC2C (proline rich coiled-coil 2C)
- HILPDA (hypoxia inducible lipid droplet associated)
- MYC (MYC proto-oncogene, bHLH transcription factor)
- ELL2 (elongation factor for RNA polymerase II 2)
- LRRFIP1 (LRR binding FLII interacting protein 1)
- GOLGA4 (golgin A4)
- PPFIBP1 (PPFIB scaffold protein 1)
- CSDE1 (cold shock domain containing E1)
- MEF2A (myocyte enhancer factor 2A)
- TBC1D15 (TBC1 domain family member 15)
- HYOU1 (hypoxia up-regulated 1)
- AKAP9 (A-kinase anchoring protein 9)
- SLTM (SAFB like transcription modulator)
- KTN1 (kinectin 1)
- HSP90AA1 (heat shock protein 90 alpha family class A member 1)
- RPS12 (ribosomal protein S12)
- CA12 (carbonic anhydrase 12)
- RNF24 (ring finger protein 24)
- SRP54 (signal recognition particle 54)
- SRRM2 (serine/arginine repetitive matrix 2)
- MYO1B (myosin IB)
- ZNF292 (zinc finger protein 292)
- DSE (dermatan sulfate epimerase)
- RPS3 (ribosomal protein S3)
- DOCK5 (dedicator of cytokinesis 5)
- ABCA1 (ATP binding cassette subfamily A member 1)
- SEC23A (SEC23 homolog A, COPII component)
- ENO1 (enolase 1)
- SRSF11 (serine and arginine rich splicing factor 11)
- EGFR (epidermal growth factor receptor)
- KMT2E (lysine methyltransferase 2E (inactive))
- KLF6 (KLF transcription factor 6)
- P4HB (prolyl 4-hydroxylase subunit beta)
- PELI1 (pellino E3 ubiquitin protein ligase 1)
- ZNRF1 (zinc and ring finger 1)
- MAP2K1 (mitogen-activated protein kinase kinase 1)
- MXI1 (MAX interactor 1, dimerization protein)
- KDELR1 (KDEL endoplasmic reticulum protein retention receptor 1)
- UACA (uveal autoantigen with coiled-coil domains and ankyrin repeats)
- STC1 (stanniocalcin 1)
- YEATS2 (YEATS domain containing 2)
- DGKD (diacylglycerol kinase delta)
- EIF3B (eukaryotic translation initiation factor 3 subunit B)
- ITGAV (integrin subunit alpha V)
- ZEB2 (zinc finger E-box binding homeobox 2)
- SECISBP2L (SECIS binding protein 2 like)
- RAB8B (RAB8B, member RAS oncogene family)
- ARHGAP5 (Rho GTPase activating protein 5)
- EIF2S2 (eukaryotic translation initiation factor 2 subunit beta)
- CHD1 (chromodomain helicase DNA binding protein 1)
- KDM2A (lysine demethylase 2A)
- FLNB (filamin B)
- TMEM165 (transmembrane protein 165)
- RIPK2 (receptor interacting serine/threonine kinase 2)
- PPP1R15A (protein phosphatase 1 regulatory subunit 15A)
- SYNCRIP (synaptotagmin binding cytoplasmic RNA interacting protein)
- NFE2L1 (NFE2 like bZIP transcription factor 1)
- FHIP1A (FHF complex subunit HOOK interacting protein 1A)
- TPR (translocated promoter region, nuclear basket protein)
- XPO1 (exportin 1)
- ESCO1 (establishment of sister chromatid cohesion N-acetyltransferase 1)
- TPM3 (tropomyosin 3)
- BNIP3L (BCL2 interacting protein 3 like)
- DAB2 (DAB adaptor protein 2)
- ANP32B (acidic nuclear phosphoprotein 32 family member B)
- PGM3 (phosphoglucomutase 3)
- SOS2 (SOS Ras/Rho guanine nucleotide exchange factor 2)
- CABIN1 (calcineurin binding protein 1)
- GOLPH3 (golgi phosphoprotein 3)
- TNPO3 (transportin 3)
- NFKBIA (NFKB inhibitor alpha)
- TOP2A (DNA topoisomerase II alpha)
- YTHDC1 (YTH N6-methyladenosine RNA binding protein C1)
- PPP1R12A (protein phosphatase 1 regulatory subunit 12A)
- VMP1 (vacuole membrane protein 1)
- RPS7 (ribosomal protein S7)

Decreased expression (100):
GAPDH, HSPA5, RPL35A, CD44, ITPR1, CDH13, ANKRD28, FN1, KDM3A, UBC, RPL34, EIF1, AHNAK, MARCKS, S100A10, CD55, NRG1, RBM39, ACTG1, IGFBP3, HSP90B1, LOC112694756, GLCCI1, RPLP1, NHS,
TMSB10, TMSB4X, RPS19, LMAN1, RPS24, RAB1A, ZSWIM6, PARD3, EXT1, RPS21, PABPC1, TPT1, GPC6, RPS29, AADAC, GLIS3, CXCL8, AGAP1, DPYD, EMP1, TMEM263, NTN4, RPL32, GNAS, RPS6,
PPIB, ABL2, TM4SF1, IER3, MKLN1, ATG7, RPL11, H1-0, COXFA4L3, SYT1, HLA-B, ERN1, SLC7A11, RPS11, ATP2B1, ANKRD11, SOD2, CAMK1D, CDK14, INTS6, RPS23, ASH1L, IMMP2L, CYP1B1, RPL23,
TFPI2, TBL1X, RPL28, ERO1A, MAP1LC3B, RICTOR, NDRG1, COL12A1, ARF1, VDAC1, SP100, CSGALNACT1, CUX1, RPL4, GNB1, LHFPL2, RPLP0, USP3, RPL38, PKM, SDC4, RPS15, ATXN1, KIAA1217, FUS
